Organism: Homo sapiens
Source: Harmonizome dataset LINCS L1000 CMAP CRISPR Knockout Consensus Signatures
Set type: gene perturbation
Association: gene-gene associations by differential expression of gene A following perturbation of gene B
Measurement: gene expression by L1000 assay

Increased expression (249):
MAP7, XIC, DEGS1, TOX3, DACH1, CLGN, SLC38A1, SPON2, GNA11, AGR2, DNAJC12, ARHGAP29, TPSAB1, NVL, ABCG1, CPA3, AMIGO2, EFNB2, SPINK2, GUCY1A1, COL4A5, NBPF10, APOD, CCL19, SLC25A14,
PRKACB, PXDC1, FASN, PLPP1, MAF, ADGRF5, CXCL9, NEAT1, SMC1A, PLA2G7, EIF1AX, TBX3, BASP1, TOB1, ZBTB20, PLEKHA5, RGS5, KRAS, CHAC1, FBXW12, SLC3A1, PHACTR2, BRD2, RAPSN, SH3BGRL,
SYNE1, AKAP8L, CEP350, NAA15, CTBP2, MID1, CXCL13, MMP9, QPCT, NOTCH2NLA, CUX1, PALLD, NUAK1, PIP, MAP3K5, ZNF160, PTK2, CPB1, CALD1, POLG2, BTG1, GEM, HAUS2, ATP8B1, ZNF721,
PRUNE2, PRKCZ, DGKZ, PAEP, HOXC6, MFHAS1, NNMT, SLC30A1, SERINC5, PERP, TCF4, MXD4, ATP5ME, OSBPL10, POLR1D, VWF, SLC26A2, FGF13, JAG1, MED13L, TM9SF3, CHN2, DKFZP586I1420, BRD4, ZNF91,
EXPH5, MYO1D, DYNLL1, ATP10D, RAD23B, STAG2, GNG11, INPP4B, CGA, FAM13A, INPP5A, TSPAN12, PDPK1, SEPHS2, COL4A2, FRZB, RNASE1, INSM1, CCDC47, GAL, HOPX, NFATC3, USP7, CST1, ZBTB38,
ZKSCAN1, SCGB2A2, HIRA, SMTN, DOCK9, KDR, FLT1, GAREM1, LSM5, SLC44A4, RETREG2, PFDN4, PIEZO1, DDX3X, CTSK, GALNT7, TCF7, ABCA2, ARID1A, CXCL10, KCND3, MAOA, PRKAR1A, RND3, LAMA5,
FIS1, SPOCK1, PRG2, SMURF2, EVA1B, MBL2, TRAF5, SNAI2, SOCS2, SLC39A8, RASGRP3, TUFT1, CXCL14, KLF5, PTK2B, COG2, PAWR, RFTN1, LONP2, ADCY9, ZNF12, KDM6A, SLC16A6, PLCB3, PRR11,
BAD, SEMA6A, DHX40, LOXL2, SCGN, CNIH4, SLC6A8, TBL1X, MTCL1, ARID4B, ACTN1, KIF5B, RAPGEF5, COL18A1, MAZ, COL6A2, RTL8C, BCL2L1, GARS1, CLCN7, HMGCS2, AZGP1, MICAL2, ENPP1, CDC42EP3,
NFKBIE, DIP2A, RRAGC, WFDC1, TMEM204, GULP1, GATA2, WASL, TRIM37, COL4A6, PPP2R5E, SRRM2, ITGA8, KMT5B, PDLIM3, SNAP29, CCNL2, CHGB, ZC3H12A, SLC7A8, NDRG1, COXFA4L2, STK26, EFNA1, REEP1,
CDK13, BANP, ARL4A, CDC34, PTGDS, HSPG2, DVL1, HEPH, TMSB15A, GATAD2A, VCAM1, ZNF652, COL7A1, ALDH1A2, ADGRG6, SUCO, EML3, ZNF611, TNS3, FST, RNF43, NR2F6, CCNG2, TXNIP

Decreased expression (250):
EIF1AY, LGALS13, RPS4Y1, KDM5D, CHEK2, SLPI, GNAS, GABRP, MUC5AC, PI3, KRT15, ANXA1, DOK5, KRT5, EFEMP1, LTF, CFI, S100A9, FABP7, POSTN, MAL, ME2, LGALS3BP, DDX3Y, MYO1C,
KRT13, PITX1, MDFIC, RALB, TFDP1, IFITM3, CHP1, DEFB1, PITX3, S100A7, FOLR1, SPRR3, WFDC2, IFI16, SMAGP, TNFSF10, CXCL8, IFRD2, TSPAN8, DDX11, IFITM2, AKR1B10, SERPINB1, VTCN1, CRABP1,
ADGRL2, TRIM22, DHRS9, JPT1, OXTR, OLFML3, TM4SF1, PADI2, S100B, TMEM255A, GCA, PLP1, STK24, PMP2, TREM1, CDK2, PLSCR1, SERPINB3, SLC6A14, RARRES1, GLOD4, MIA, S100A10, PUF60, TIMM22,
IL1R2, CDC123, ADI1, CES1, HSPD1, PLAUR, GOLM1, FOXG1, MAMLD1, IL1RN, ALDH3B1, S100A2, RUVBL1, UBE2A, PNMA2, CSPG5, CHEK1, EMP1, TMT1A, TRIP6, B3GNT2, TNNC1, TSPAN3, DIRAS3, DPYD,
AK4, CD74, B2M, ALB, CNOT4, KIFAP3, PTDSS1, IFIT3, MCM10, SLC4A4, SSPN, TPX2, ARHGEF6, FMO2, TRIP13, MYBPC1, ATP5F1C, FOSL2, FABP5, ACSL4, CLCA4, ALOX5, EYA2, PLEKHB1, CCK,
APOBEC3A, IL1RAP, ATP6V1H, SRPX2, S100A8, USP9Y, ANXA2P2, IFI44, CAPG, PHF11, PDE4B, TACSTD2, MAT2B, NCF4, CD59, CRYZ, FGG, CLNS1A, SERPINB2, KRT7, NHERF1, DTX4, RGS4, ATP1A2, PRKCA,
MT1HL1, FCGRT, REEP5, MACIR, PRDX6, FXYD3, MT2A, GPD1L, MT1E, GPR65, CRYAB, DZIP1, EGFL6, DCLRE1C, CASP7, CEACAM1, HSP90AA1, CEMIP, ANXA11, PSMB3, MYBL2, LOX, BBOX1, EGR2, LTA4H,
SSR3, FAM171A1, EIF3K, NDC1, ELF3, GPX7, BST2, VPREB1, ANPEP, C3, GAS1, SKA1, SYNE3, RHOA, YWHAH, ATAD2, ADAMTS5, SIRT3, KIF5C, RAD54B, SERPINA3, HLA-B, PAICS, BCAT1, ADORA2B,
NUDT21, VILL, SMYD2, ATP5F1A, MEG3, ASH2L, FDX1, PRKD3, KPNA3, POLE2, BAALC, SRSF5, EAPP, OSTF1, CALR, SLC2A3, SMCO4, CRNN, OASL, NCAPD3, SLC25A15, TARBP1, LSM1, ATP6V0E2, FGF1,
ANXA3, IFIT1, BTG3, MME, PLPBP, VAPB, CDO1, CLTB, CHRNA5, ZDHHC6, ACAA1, MPP1, IMPDH2, HAS2, ALDH3A1, UCHL1, GALNT12, SUCLA2, XPO7, RANBP1, TLR4, EDEM2, NQO1, SPINK5, CTSS

Gene list: VMP1
vacuole membrane protein 1.  (NCBI Entrez Gene Database, 81671)
Link: https://ncbi.nlm.nih.gov/gene/81671
